Snhg5 Sirna Knock Hct116 GSE76801 2
Homo sapiens, Enrichr library RNAseq Automatic GEO Signatures Human

Study: GSE76801
Set type: genes differentially expressed between conditions of a GEO RNA-seq study

Up-regulated or higher (250):
ADAM17 ADM AGRN AIRIM ANKLE2 AP000769.1 AP2M1 AP3S1 AREG ARHGAP5 ARL14EPL ARRDC3 ATG12 ATP6AP1 BAIAP2L1 BBC3 BBX BNIP3L BRSK1 BSG BTG2 CAMSAP2 CANX CAV1 CBARP
CCDC90B CCN1 CCNL2 CD68 CD99 CDK2AP1 CDKN1A CDKN2A CENPH CLK1 CMB9-22P13.1 COLQ COQ10B CPA4 CPEB3 CRABP2 CREBRF CRIP2 CSGALNACT2 CSNK2A2 CYP4F11 CYP4F3 DBP DCUN1D3 DDAH2
DDIT3 DENND5B DESI2 DKK1 DNAJC1 DRAM1 DSC2 DYRK1A EEF1A1 EEF1A2 EGR1 EID3 EIF2S3 EIF3L EIF5 ELF3 ELL ELL2 FERMT2 FMR1 FOSL1 FTH1 FTH1P15 FTH1P16 FTH1P7
FTH1P8 FTL FUNDC2 GABARAP GADD45A GAPDH GCLM GDF15 GLO1 GNG5 GOLT1B GPANK1 GPR39 GPRC5A GRAMD1B GRB2 GXYLT1 H2AZ2 HADH HBEGF HCFC1R1 HDGF HLTF HMGA1 HMGN1
HMOX1 HOXA10 HOXA3 HOXA5 HSD17B11 HYI ID2 IER3 IER5L IFNE IFRD1 IKBIP INPP5A INTS6 IRF2BP2 JAZF1 JUNB JUND LAMB3 LENG1 LGALS3 LRP2BP LRRC75A LVRN MAFF
MAP3K14 MBD6 MBTD1 MDK MED21 MICB MID1 MIDN MORC3 MORF4L1 MORF4L2 MTF2 MYL12B NAA50 NBEAL1 NFE2L2 NFYC NGRN NHLRC3 NOL9 NQO1 NR1D1 NR4A1 NT5E NUAK1
NUAK2 OSBPL2 OVGP1 P4HB PAFAH1B1 PARD6B PCGF2 PDGFA PDLIM1 PGRMC1 PHF21A PIM1 PIP5K1A PMAIP1 PNRC1 POLD4 PPIL3 PPP1R1C PPP2R5A PRPF3 PTGR1 RAB11FIP2 RAB4A RABGGTB RACK1
RDX RGS17 RHOA RHOF RIOK3 RNF217 RNF5 RPL13A RPL23AP42 RPL32P29 RPS27L RPS2P5 RPSA SAMD1 SATB2 SEMA6A SERPINH1 SESN1 SF3A2 SGCE SH3YL1 SIX5 SKIDA1 SLC16A3 SLC25A6
SLC9D1 SMIM15 SMS SNHG32 SPAG9 SPOPL SRPRA SSU72 ST13 STAG2 SUMO2 TBL1XR1 TEX14 TMED7-TICAM2 TMEM234 TMEM245 TMEM79 TNFRSF10B TNFRSF10D TNPO1 TPT1 TRAPPC6B TRIM6 TRNAU1AP TSPYL2
UBB UBE2A UNC13D VDAC2 VGF VMP1 VPS36 VPS4B VWA7 WASF1 WBP2 WDR76 WEE1 XIAP ZBTB34 ZBTB7B ZDHHC12 ZEB1 ZFHX3 ZFP36 ZNF143 ZNF281 ZNF367 ZNF467 ZNF678

Down-regulated or lower (250):
BCL7A, RRAGD, BAD, CANT1, MALL, FGFRL1, CHPF, SLC45A4, SOX4, SYNGR2, EXOSC3, ACTN4, MVP, TTYH3, SYT3, RAB11FIP4, SHMT1, PNPLA4, FAM234A, CAMKK2, TRIOBP, FOXN3, CTDP1, EIF3B, NELFA,
SLC25A23, SORBS3, RNF167, WDR1, OSBPL1A, SIRPA, RTN4R, LRRC8A, SDF4, GRB10, EHBP1L1, FSCN1, POLD2, DNAAF5, FBXW2, ANKH, MALT1, CNN2, GMDS, AKT1, CCM2, KCNH3, SNX7, PTPN18, ARHGAP18,
ABHD14B, AP2A1, IRAK1, EGLN1, DUSP2, AK1, MED24, G3BP2, LSM14B, NOC2L, SH2D5, OGFR, HMG20B, GATAD2A, PIAS3, ARPIN, PKN1, RBM17, QARS, LAMTOR1, HK1, NTHL1, CFAP263, SLC68A1, LRP3,
QDPR, RFLNB, CALR, CERCAM, PIM3, ANO1, PARP12, POC1A, GLRX5, BCAS4, RTL8C, XYLT2, AGPAT1, ECE1, CGN, SACK1F, GSDMD, PPP1CA, SLC35C1, UBAP2, RIPK4, RPS6KB2, LIMK1, CABLES1, ATG16L1,
RITA1, ZFP91, TEAD2, DUSP6, U2AF2, UBE2F, NRBF2, NDUFAB1, APEH, PHLDA2, TUBB3, PLCB3, RABL6, TBC1D1, GLIS2, LMNB2, RAVER2, ITPA, CRELD2, PALD1, GNPAT, CBX6, ELP6, MFHAS1, ST14,
R3HCC1, HERC6, POLR2I, RSL24D1, SPRYD3, CTD-2369P2.12, PALM, NUCB1, VPS51, MGRN1, ZBED2, DENND2B, TBCD, TMEM170A, RPA1, PXMP2, TIMP2, PRELID1, ABHD17A, SMARCA4, STN1, TEX2, KCNH2, HS1BP3, COL9A3,
PHGDH, NIP7, NEK6, CTDSPL, PLD2, GALNT18, UBAC1, UBE2V1, SLC41A1, MFAP2, ST3GAL1, HDLBP, TOLLIP, TTLL12, CDS1, PACS2, SCLY, TFCP2L1, JARID2, GMFB, DCAF15, AP3D1, RPS6KA4, FASTKD4, SCARA3,
ZNF587B, CACUL1, ANKRD52, CDK5, XAB2, NT5DC2, SART1, DPH2, BAK1, STUB1, UBE2L6, ERCC2, TRIM8, RABEPK, MAPRE1, IARS2, ATP6V0E2, BTG3, ZNF704, BIRC5, SLC36A1, CDC34, FLNA, MRS2, DNAJC5,
TACC2, HNRNPA0, SLC4A11, PRKCE, CCT3, SERBP1, FOXRED2, RAB36, MLEC, JMJD8, FLOT2, PSMC5, TNS4, WWC1, GDE1, VWA1, ARFIP1, SMARCA2, USP18, BOP1, GIT1, SYT7, AMBRA1, ACSS2, GIPC1,
ADI1, KATNB1, SEPTIN8, RNF185, MED28, STX3, TLK2, RBPMS2, SAMHD1, PCSK6, CCSAP, MYL9, SEMA6B, ANKLE1, RTL8A, GTPBP6, RARS1, LRRC45, FIBP, ZBED1, FAM20C, MIF4GD, FTSJ3, PRMT2, PIAS4
